Organism: Homo sapiens
Source: Harmonizome dataset LINCS L1000 CMAP Signatures of Differentially Expressed Genes for Small Molecules
Set type: small molecule perturbation
Association: gene-small molecule associations by differential expression of gene following small molecule perturbation
Measurement: gene expression by L1000 assay

Increased expression (122):
1060P11.3, ABHD4, ACBD3, ADM, AKR1C1, AKR1C2, AKR1C3, ALAS1, ALDH2, ASNS, ASS1, ATF3, ATF4, AUTS2, BAG3, C1QA, C1QB, CA2, CD163, CERT1, CHI3L1, CHIC2, CHST15, CLDN10, CLDND1,
CLIC4, COL11A1, COL1A1, CPE, CRABP2, CREG1, CSRP2, DAB2, DDIT3, DDIT4, DENND1B, DEPP1, DHRS3, DNAJB1, DNAJB4, DNAJB6, DST, DUSP1, EFHD1, EGFR, EIF5, EPAS1, EPHX1, EZR, FTH1,
FXR1, GABARAPL1, GABRP, GCLM, GHITM, GJA1, GRB7, GULP1, HBP1, HMOX1, HSP90AA1, HSPA13, HSPA1A, HSPA2, HSPA4L, HSPA6, HSPH1, IER5, IFRD1, ITGB1, ITM2A, ITM2C, LHFPL2, LPAR1, MAP1LC3B,
MKNK1, MMUT, MTUS1, NQO2, PALLD, PAPSS2, PDZD2, PELI1, PLAGL1, PLIN2, PLPP3, PLVAP, PMAIP1, POPDC3, PPP1R15A, PROM1, PSAT1, PTN, PTPRO, RGCC, RGS2, S100P, SASH1, SAT1, SCRG1,
SERPINB1, SERPINH1, SHB, SLC1A4, SLC7A11, SLC7A7, SQSTM1, TCF7L2, TDP2, TMEM176B, TMSB15A, TPD52, TRIB2, TRIM2, TSC22D3, TSPAN13, TUBB2B, TXNRD1, VCAM1, VEGFA, ZFHX4, ZNF395

Decreased expression (84):
ALDH1A3 APOD C7 CAMK2N1 CCDC85B CCDC86 CCL2 CCND2 CEBPA CES1 CHRDL1 CST3 CTPS1 CXCR4 DPH2 EIF4A1 ENDOD1 EVL EXOSC4 FAM216A FBL FEN1 G0S2 GALNT7 GOLGA8A
GOLGA8B GRWD1 GSPT1 HS3ST1 IFI16 IGHM IMP3 IMPDH2 INSIG1 JPT1 KCNN2 KRT18 LGALS3BP LIPG MAGEA12 MAGEA3 MAGEA6 MAP1B MGP MGST2 MX2 MYC NHERF1 NOLC1 NOP16
NOP56 NPY1R NUP85 PCYOX1L PDCD2 PLAC8 PLN PRKCB PRKCD PRPF4 PRR7 PTPN6 RRS1 RXYLT1 SACS SCML1 SERBP1 SF1 SIAH2 SLC43A3 SORD SPON1 SRM SRPX TCN1
TMEM43 TNFRSF10B TRAPPC4 TSPAN8 UBE2G2 UTP14A VCAN WDR3 ZPR1

Set: BRD-K61033289_15-Deoxy-?12,14-prostaglandin J2_U937_6.0_h_10.0_um
